Gene list: LJP005 MCF7 3H-radicicol-0.37
Species: Homo sapiens
Database: Enrichr library LINCS L1000 Chem Pert
Set type: genes differentially expressed after treatment with a drug or compound
Resource: https://clue.io/

Up-regulated or higher (52):
- COL14A1 (collagen type XIV alpha 1 chain)
- CSTA (cystatin A)
- MICALL1 (MICAL like 1)
- CYP1B1 (cytochrome P450 family 1 subfamily B member 1)
- CXCL8 (C-X-C motif chemokine ligand 8)
- PRKCH (protein kinase C eta)
- AEBP1 (AE binding protein 1)
- HSPA2 (heat shock protein family A (Hsp70) member 2)
- SERINC5 (serine incorporator 5)
- MMP12 (matrix metallopeptidase 12)
- ZBTB20 (zinc finger and BTB domain containing 20)
- LYN (LYN proto-oncogene, Src family tyrosine kinase)
- IGFBP6 (insulin like growth factor binding protein 6)
- RCBTB2 (RCC1 and BTB domain containing protein 2)
- HS3ST1 (heparan sulfate-glucosamine 3-sulfotransferase 1)
- STEAP1 (STEAP family member 1)
- AGR2 (anterior gradient 2, protein disulphide isomerase family member)
- DNAJB1 (DnaJ heat shock protein family (Hsp40) member B1)
- HERC5 (HECT and RLD domain containing E3 ubiquitin protein ligase 5)
- SULT1C2 (sulfotransferase family 1C member 2)
- CCN2 (cellular communication network factor 2)
- NAT1 (N-acetyltransferase 1)
- SYNM (synemin)
- NOTCH3 (notch receptor 3)
- GALNT10 (polypeptide N-acetylgalactosaminyltransferase 10)
- SYT1 (synaptotagmin 1)
- HSPA6 (heat shock protein family A (Hsp70) member 6)
- COQ8A (coenzyme Q8A)
- BGN (biglycan)
- CA12 (carbonic anhydrase 12)
- RHOB (ras homolog family member B)
- TXN (thioredoxin)
- CRYM (crystallin mu)
- AMIGO2 (adhesion molecule with Ig like domain 2)
- AFF1 (ALF transcription elongation factor 1)
- NDRG1 (N-myc downstream regulated 1)
- SERPINB3 (serpin family B member 3)
- SPP1 (secreted phosphoprotein 1)
- NAGK (N-acetylglucosamine kinase)
- HSPA1A (heat shock protein family A (Hsp70) member 1A)
- SLC1A4 (solute carrier family 1 member 4)
- HSPA4L (heat shock protein family A (Hsp70) member 4 like)
- GLB1L2 (galactosidase beta 1 like 2)
- MX1 (MX dynamin like GTPase 1)
- CIAO3 (cytosolic iron-sulfur assembly component 3)
- CNOT4 (CCR4-NOT transcription complex subunit 4)
- SORBS3 (sorbin and SH3 domain containing 3)
- LY6D (lymphocyte antigen 6 family member D)
- DDIT4 (DNA damage inducible transcript 4)
- SFRP4 (secreted frizzled related protein 4)
- PIGB (phosphatidylinositol glycan anchor biosynthesis class B)
- GPATCH8 (G-patch domain containing 8)

Down-regulated or lower (47):
- AKR1C1 (aldo-keto reductase family 1 member C1)
- AKR1C2 (aldo-keto reductase family 1 member C2)
- AQP3 (aquaporin 3 (Gill blood group))
- ASPN (asporin)
- ASS1 (argininosuccinate synthase 1)
- ATP5F1E (ATP synthase F1 subunit epsilon)
- CD36 (CD36 molecule (CD36 blood group))
- CDKN1C (cyclin dependent kinase inhibitor 1C)
- CPA3 (carboxypeptidase A3)
- CPS1 (carbamoyl-phosphate synthase 1)
- CXADR (CXADR cell adhesion molecule)
- CXCL14 (C-X-C motif chemokine ligand 14)
- CXCR4 (C-X-C motif chemokine receptor 4)
- CYTL1 (cytokine like 1)
- EGR1 (early growth response 1)
- FST (follistatin)
- GGH (gamma-glutamyl hydrolase)
- GNAS (GNAS complex locus)
- GPX3 (glutathione peroxidase 3)
- HACD1 (3-hydroxyacyl-CoA dehydratase 1)
- HEY1 (hes related family bHLH transcription factor with YRPW motif 1)
- IFITM1 (interferon induced transmembrane protein 1)
- IFITM3 (interferon induced transmembrane protein 3)
- IL13RA2 (interleukin 13 receptor subunit alpha 2)
- JCHAIN (joining chain of multimeric IgA and IgM)
- KRT19 (keratin 19)
- LGALS1 (galectin 1)
- LGALS3 (galectin 3)
- MSLN (mesothelin)
- PCLAF (PCNA clamp associated factor)
- PCNA (proliferating cell nuclear antigen)
- POLR2L (RNA polymerase II, I and III subunit L)
- PSMA7 (proteasome 20S subunit alpha 7)
- PSMB4 (proteasome 20S subunit beta 4)
- PTGDS (prostaglandin D2 synthase)
- RAD23B (RAD23 nucleotide excision repair protein B)
- RBP4 (retinol binding protein 4)
- RFTN1 (raftlin, lipid raft linker 1)
- RTN2 (reticulon 2)
- SERPINA1 (serpin family A member 1)
- SERPINI1 (serpin family I member 1)
- SGK1 (serum/glucocorticoid regulated kinase 1)
- SST (somatostatin)
- STAP1 (signal transducing adaptor family member 1)
- TSPAN4 (tetraspanin 4)
- TYRP1 (tyrosinase related protein 1)
- UBE2E1 (ubiquitin conjugating enzyme E2 E1)
